Organism: Homo sapiens
Source: Harmonizome dataset LINCS L1000 CMAP Signatures of Differentially Expressed Genes for Small Molecules
Set type: small molecule perturbation
Association: gene-small molecule associations by differential expression of gene following small molecule perturbation
Measurement: gene expression by L1000 assay

Increased expression (28):
AGT, ANXA5, COL9A3, CXCL14, DNAJB1, DPYSL2, FABP7, HERPUD1, HMGCS1, HMOX1, HSPA6, IGFBP5, IGKV4-1, LDLR, MAN1A1, MAN1C1, MGP, MSMO1, PCOLCE2, PNMA2, RET, SCD, SDCBP, SOX9, SPATS2L,
SQSTM1, STX1A, TUBB2A

Decreased expression (7):
ALCAM, BCL2A1, HBB, MAOA, S100A8, SLC52A2, TFPI2

Set: BRD-A06276885_N-Benzylnaltrindole hydrochloride_A375_6.0_h_10.0_um
